Screen: Increased drug resistance in HCC364, Trametinib 24 nM
Species: Homo sapiens
Database: BioGRID ORCS
Description: Phenotypic readout: cell proliferation
Cells: HCC364 (Lung Cancer Cell Line)
Setup: Drug Exposure, 21 Days, Trametinib 24 nM
Phenotype: response to chemicals
Library: GECKO v2 (CRISPRn, knockout, Cas9)
Format: Pool, positive selection
Genes scored: 20506
Analysis: STARS
Hit criterion: Score.3 (FDR) < 0.1
Study: Krall EB (2017), PMID 28145866

Hits (40):
- KEAP1 (kelch like ECH associated protein 1): STARS Score 20.7
- CIC (capicua transcriptional repressor): STARS Score 11.6
- CARM1 (coactivator associated arginine methyltransferase 1): STARS Score 9.75
- MED12 (mediator complex subunit 12): STARS Score 9.67
- HPRT1 (hypoxanthine phosphoribosyltransferase 1): STARS Score 9.36
- TADA2B (transcriptional adaptor 2B): STARS Score 8.71
- AHR (aryl hydrocarbon receptor): STARS Score 7.88
- TRIM28 (tripartite motif containing 28): STARS Score 7.85
- PDCD10 (programmed cell death 10): STARS Score 7.8
- JUND (JunD proto-oncogene, AP-1 transcription factor subunit): STARS Score 7.08
- PTPN14 (protein tyrosine phosphatase non-receptor type 14): STARS Score 6.37
- SGF29 (SAGA complex associated factor 29): STARS Score 6.33
- NEUROG2 (neurogenin 2): STARS Score 6.14
- SMAD4 (SMAD family member 4): STARS Score 6.13
- TAF5L (TATA-box binding protein associated factor 5 like): STARS Score 6.1
- TSC2 (TSC complex subunit 2): STARS Score 5.83
- OGFR (opioid growth factor receptor): STARS Score 5.8
- TADA1 (transcriptional adaptor 1): STARS Score 5.8
- FOSL2 (FOS like 2, AP-1 transcription factor subunit): STARS Score 5.78
- IRF2 (interferon regulatory factor 2): STARS Score 5.75
- INAFM1 (InaF motif containing 1): STARS Score 5.46
- ERF (ETS2 repressor factor): STARS Score 5.38
- NANOS3 (nanos C2HC-type zinc finger 3): STARS Score 5.35
- FRYL (FRY like transcription coactivator): STARS Score 5.23
- TAOK1 (TAO kinase 1): STARS Score 5.15
- AP3D1 (adaptor related protein complex 3 subunit delta 1): STARS Score 5.1
- C19orf81 (chromosome 19 open reading frame 81): STARS Score 5.08
- MADCAM1 (mucosal vascular addressin cell adhesion molecule 1): STARS Score 5.08
- CCNC (cyclin C): STARS Score 5.08
- FZR1 (fizzy and cell division cycle 20 related 1): STARS Score 4.91
- IPO8 (importin 8): STARS Score 4.88
- SEMA6D (semaphorin 6D): STARS Score 4.75
- GLUL (glutamate-ammonia ligase): STARS Score 4.66
- ANKRD52 (ankyrin repeat domain 52): STARS Score 4.59
- LIM2 (lens intrinsic membrane protein 2): STARS Score 4.57
- CEACAM19 (CEA cell adhesion molecule 19): STARS Score 4.49
- FHOD3 (formin homology 2 domain containing 3): STARS Score 4.47
- ASPDH (aspartate dehydrogenase domain containing): STARS Score 4.47
- GSK3A (glycogen synthase kinase 3 alpha): STARS Score 4.46
- LYPD4 (LY6/PLAUR domain containing 4): STARS Score 4.41
